Organism: Homo sapiens
Source: Harmonizome dataset LINCS L1000 CMAP CRISPR Knockout Consensus Signatures
Set type: gene perturbation
Association: gene-gene associations by differential expression of gene A following perturbation of gene B
Measurement: gene expression by L1000 assay

Increased expression (250):
IFI27, IFI44L, MX1, CD40, IFI6, LAMP3, ISG15, IFIT1, DNAJA3, TNFSF10, HERC6, IFI44, CEACAM6, IFIT3, ZDHHC6, CHAC1, CXCL10, OAS3, MX2, RSAD2, OAS2, IRF9, IL1RN, CEBPA, CPA3,
RNASE1, CFB, IFIH1, CA2, OAS1, CXCL11, DDX60, IFITM1, XAF1, WARS1, GSTP1, MBD1, RIGI, HERC5, USP18, H1-0, BST2, CITED2, GBP1, KRT1, S100A12, IRF7, TARP, MALL, FGFR1,
ARG1, PACSIN2, CXCL13, SERPINB2, ANXA3, BEX3, IRS2, MET, IDO1, HCP5, GJA1, MTUS1, H2BC5, ADAR, CPB1, TGFBI, DSC1, CDA, XIC, KLK7, TACSTD2, KRT2, MLPH, LGALS3BP, RELB,
ACP5, JCHAIN, RHOB, MID1IP1, DSG1, CD55, ATF7IP, PLVAP, PDZK1IP1, TGM2, SCGB1D2, HSPA1A, SP110, UBR4, SPRR1B, CXCR4, SAMD9, CXCL14, KRT17, ITGAM, SARS1, ADARB1, KDR, DNMT3A, BAZ2B,
AIM2, KRT6A, CPE, SFN, CSTA, TAP1, CD93, SC5D, LORICRIN, RUNX3, KLK11, SERPINB7, AQP1, OASL, IFI35, SCEL, HAL, KLK8, CDC34, GARS1, NIBAN1, ETS2, PSMB9, PLIN2, SOCS1,
IFI30, MAP7, AQP3, CDKN1A, EPHB2, ASNS, KLK10, SRD5A1, UNC13B, FAM117A, MVP, PLEK, RNF167, ADGRF5, CD69, IFIT2, ZNF395, MGRN1, PKP1, IFITM3, SFTPC, BTBD3, UBE2L6, SELL, SLC7A8,
UPP1, ARNT2, CTSH, SLC7A7, APOBEC3A, TRIM22, PARP12, C21orf91, CXCL9, EXPH5, CNTN1, MARCHF8, SMG7, SLPI, IER2, PRSS8, LYPD3, CTSG, ABCA12, AHNAK2, GDF15, RNF19B, CRABP2, CYP2B6, RND3,
APOL6, EXT1, LCE2B, RTP4, UXT, CCL19, SPRR1A, DEFB4A, EGR1, PEA15, LY6G6C, GAB2, VGLL4, NAV2, ABLIM1, CXCL1, NEO1, PON3, RAB38, KRT16, LYST, MAP4K4, CDSN, CYTIP, RFTN1,
GIMAP4, SOX9, ALOX15B, MNDA, S100A14, TPP1, STAT1, TRIM29, TYMP, TCN1, CRCT1, KLK5, BTG2, RRBP1, GPC4, HMOX1, TGFB1, ATP10D, CST6, BRD4, PLXNB2, CCL17, STAT6, CD44, ATF3,
GM2A, ALDH2, AZGP1, ELL2, IDE, TRIP6, RBCK1, FOXO1, FSCN1, BANK1, CASP1, ZNF117, KLK1, MORC2, CTSA, PRKD2, KLF4, VWF, CALML5, SPR, TENT5A, ARL4A, MICAL2, PREPL, DOCK9

Decreased expression (250):
ARPP19, CHEK2, SYNGR3, PEG3, PLAT, SCRG1, PDGFRA, SRPX, RARRES1, CDH3, BHLHE41, DIRAS3, THBS2, GAS1, PMP2, UAP1, UCHL1, DMD, SORBS1, PDLIM3, MAMLD1, IGFBP5, PLPPR1, SPARC, TMT1A,
TMEM14A, GPM6A, DLK1, AMIGO2, RPS4Y1, GMDS, PLK1, TMEM255A, AK4, HOXC6, TM9SF3, ABCB1, CD9, KDM5D, GAPDH, PKIA, TMEM47, SLC26A2, SYNM, USP7, SERPINF1, PLP1, HMGB2, KRT20, SFRP4,
DNAJC6, NRCAM, IKBKE, SERPINA3, PADI2, TGFBR3, CYP1B1, BRINP3, MLF1, RPA3, PSCA, EIF1AY, PNMA8A, RPL39L, ARL6IP5, ACTA2, ABCG2, DCXR, RGS4, ANXA5, IGFBP1, PPARG, MATN2, DDX3Y, ECI2,
NLGN4X, RAB40B, MYO5C, FHL1, PDE4DIP, ASPN, WIF1, CSPG5, DDHD2, THBS1, SERPINB8, PLLP, PCSK1N, FABP1, COL3A1, CA3, WASHC3, OLIG2, STEAP1, TRPS1, RAB11A, MFAP5, MEG3, CAMK2N1, ADAM9,
DDX11, THBS4, TMEM14B, KRT7, SRPX2, CUTC, BCAS1, MACIR, CFH, NCAM1, DHRS2, PDE8B, TMEM100, AKAP7, ACTG2, CXCL12, ANO3, BAALC, IFRD2, CTNND2, RAB4A, GRB14, MAPT, FAM216A, RSL24D1,
NPY1R, GFAP, TMEM38B, SCD, EPN2, SOX10, APOD, RCAN1, FAM169A, MMP16, DPYSL3, EFHD1, PLOD2, TMEM168, AKR7A2, MEF2C, SKIC8, DCHS1, ESR1, MTM1, PLSCR4, RGS10, PRKCA, GAP43, PAK1IP1,
HSD17B2, ATAD2, TPM2, PRRG1, LEPROT, MMP1, SEMA3C, HS3ST1, BAD, COL11A1, CETN2, CLDN8, HIP1, CSGALNACT1, TMEM243, PRKD3, S100B, SACS, CDC14B, CCK, DZIP1, HCRTR1, CYFIP1, RBM3, PTP4A2,
CRLF1, DMAC2L, POSTN, EYA2, PLA2G2A, AKR1B10, GSTM3, GAD1, COMP, RNF139, EEF1A2, PEX11A, SDHAF3, SV2A, SNX7, AK5, PDZRN3, ITM2A, C3, MGP, TAC1, NAMPT, B9D1, SRI, MAD2L1,
PNMA2, FABP7, COMMD3, POP5, SUB1, MAN1A1, SERPINA6, PDGFRL, HMGB3, GLDC, TWF1, CRIP2, ARHGAP6, C1QTNF3, NR0B1, VPS35, METRN, CDO1, CHI3L2, TNNT1, SNRPG, OXTR, FGF1, KRAS, ACAT2,
KRT19, EIF4A3, NRXN1, RPP40, NTAQ1, PTPRN2, SLC38A1, SEH1L, MAGEA12, TPM3, PCK1, USP13, MYH11, VNN1, RAMP1, ANKRD10, IARS2, TMEM70, IFT81, S100A10, OMG, BAG2, KIF1A, PLAAT1, SMAD2

Set: SFTPD
surfactant protein D.  (NCBI Entrez Gene Database, 6441)
Link: https://ncbi.nlm.nih.gov/gene/6441
